Organism: Homo sapiens
Source: BioGRID ORCS
Library: Toronto Knockout version 3 (TKOv3) (CRISPRn, knockout, Cas9)
Format: Pool, positive selection
Genes scored: 18051
Analysis: BAGEL
Hit criterion: Score.1 (Bayes Factor) > 5.0 AND Score.2 (FDR) < 0.05
Study: Chan K (2022), PMID 36597481

Hits (2024):
POLR2L, PFAS, EIF3A, POLR3H, ARID5B, TRAPPC1, AP2S1, CCNH, BUB3, COX7C, RRM1, PCBP1, PPP6C, CIAO2B, YDJC, POLR3B, SMG7, MRPS34, ADO, ADSL, MRPS14, RPL14, LRR1, HSPA9, PTPMT1,
SBDS, STRAP, TBCA, FXN, SUPT6H, FTSJ3, EIF3G, ACTR2, ALG2, RPP21, PMVK, ANKRD49, TUBB, DIPK1A, RBM25, DKC1, RAN, RPS11, MRPL45, RPL12, PPP4C, PRPF38A, SNRNP27, POLR1B, DBF4,
EIF3B, MYC, PSMB7, HSPA5, SMU1, PPP1R12A, PHF12, PTPA, GPN3, RPL38, MRPL57, POLR2C, PFDN1, MRPL53, INTS15, ALG1, ATP5F1B, CHORDC1, WDR82, GINS2, DHX15, TFAP2C, DOLK, RANGAP1, DDX46,
THAP7, CYC1, SLC35B1, EXOSC5, SETD2, RPS23, CCT3, CDC6, CIAO3, RABGGTB, PDCD5, TBCB, NOB1, CDIPT, EZR, NDUFAF3, KMT2C, AIFM1, CDK7, XPO1, NOP16, FBXO5, INTS11, PAXIP1, RPL18,
WBP11, MRPS16, IMP3, CHAF1A, PAICS, HSD17B10, CDK1, LONP1, PSMA6, PMPCA, ELP5, SF3B3, PSMC5, VHL, HSCB, ASF1B, PSMA5, GNL3, VARS2, THOC3, NXT1, RTEL1, CDC123, EWSR1, POLRMT,
SPOUT1, PRPF8, SSU72, TKT, SUPT16H, GLRX5, EIF3F, DHX33, PSMD11, SOS1, PRPF38B, PSMA4, SF3A3, ACLY, CCT2, DHX37, EXOSC4, TRIT1, RPP30, EXOSC7, UBE2M, NDUFA13, INTS9, COPA, TRAIP,
TIPRL, RPS5, SRSF1, DLD, ACTG1, PET117, GPN1, PSMB5, UBA3, ARID4A, CTPS1, ENO1, LSM2, QRSL1, DDOST, TOP1, GUCD1, PTP4A2, CTCF, NUDC, VARS1, RARS2, TSEN54, INTS10, POLR2H,
YRDC, MTF2, DHX9, UQCRFS1, TEN1, MCMBP, SGSM1, DDX51, COQ4, QARS1, TEFM, HIRA, POLR3A, YARS1, UTP20, MYO18B, PSMD12, WDR74, VPS52, TUBGCP4, CENATAC, MRPS18B, RPLP0, PDCD11, PSMB2,
POLR2D, ETF1, MAPK1, DUT, COPS6, RUVBL1, PARD6B, MOCS3, MRPS24, EIF3J, PSMD6, PREB, SRP19, DDX55, MIF, POLR2G, TXNL4A, NHP2, TBC1D10B, NDUFA2, PPM1F, GRPEL1, ASPHD2, GTF2A2, NDUFB10,
CUL3, CDC7, SSRP1, TINF2, COX5A, ATP5F1A, LIAS, NAA10, PI4KA, SNRPA1, HECTD1, RPS3, RPL27A, HSD17B7, PSMD4, NOP9, THAP1, PSMA2, GLE1, PCID2, STAG2, SKA2, LSS, OXA1L, NDOR1,
FCGR1A, SNRPD2, CLASP1, FASN, KDM2A, SOD2, MRPL15, WDR33, TPST2, NUP50, THOC2, CHMP5, SCYL1, TNPO1, NUP85, RPL10A, IBA57, HINFP, GMPPB, SDHB, SF1, TADA1, NONO, ELOB, RC3H1,
POLG2, DAD1, CCT6A, TSR1, SAMM50, SHMT2, MECR, COX6B1, PHB2, UTP4, RPS2, FBL, DRICH1, RACK1, ACO2, PSMC3, PRMT5, DNAJA3, POP5, KANSL2, NAE1, NUP62, DDX3X, CLNS1A, DOT1L,
RPL11, DRAP1, CNOT3, DHODH, COX5B, PARS2, ARHGAP29, DDB1, DNLZ, RPS9, PSMG3, POLR3C, TLK2, SS18L2, C19orf53, NSDHL, PES1, TSFM, SRSF3, CABCOCO1, PSMA1, PIH1D1, ZNF207, TIMM10, TICRR,
MRPS11, PSMC4, EIF3M, GALE, SRP14, VPS28, KPNB1, IMPDH2, FLII, ELAC2, SNRNP200, SMARCD1, SKA1, SLC2A11, CLIC1, CLASP2, WDR77, LUC7L3, EXOSC6, ZNF574, LAGE3, NUP188, KANSL3, UQCRC2, PPAT,
CDK8, PLK1, CSNK2B, ILK, COPE, ACTB, METTL3, SUCLG1, EXOSC8, CRYBB1, COA3, NUDT4, DPF2, WARS2, VPS37A, GET1, KAT2A, WDR1, VTA1, POLD3, CHCHD10, EGLN1, LSM3, HDAC3, RPL8,
SNAP29, CEBPZ, POLE2, HIC2, RPLP2, WDR43, SNW1, SUSD2, TAFAZZIN, ELP6, MRPL41, SMC1A, DLST, TIMELESS, POP7, POLR1G, SLBP, HMGCR, CDC45, ATP6V1G1, KPNA2, NGDN, AURKAIP1, SF3B1, IMP4,
RPSA, MSTO1, MMS22L, RPS13, POLR1A, CHAF1B, LAS1L, SACM1L, RPAP2, RPL36, CCT4, DRD5, ATP5PO, HNRNPK, TFAM, UQCRC1, HGS, NDUFB11, GINS3, RIC1, ALDOA, MED25, ALYREF, RPL7, CARS2,
CCNA2, SARS1, NOL9, IPO13, VMP1, RTCB, RCC1L, FDXR, EVI5, RBBP5, SPAG5, TPT1, RPL3, GPN2, PRPF31, DDX23, NUP133, TPI1, DERL3, RPS19BP1, INPP5K, RPL23, SUPT20H, PTPN23, TRIB1,
NLE1, CPSF4, UTP6, AFG3L2, MST1, MED11, EGFR, EIF3D, NUDT21, NOL6, EFL1, SPAG7, RTF1, TIMM22, MRPS26, NAA20, GNAZ, EIF2B1, CYB561D1, RBBP6, ATP2A2, COX15, HNRNPU, SAE1, DIS3,
NXF1, TIMMDC1, GET3, RNMT, ZBTB24, C22orf15, MED24, ACTR6, ELP4, NRF1, SF3B4, DDX5, TMED10, SMC3, PPP1R11, GTPBP10, EIF4E, MRPL34, RPS18, UTP14A, NUP43, SYS1, RMP24, SDE2, SYVN1,
MRPL11, ACAT2, ACTR3, CDK6, ANKLE2, ACTR5, PPP2R3C, PSMB4, EEF1A1, NDUFB6, TWNK, PELP1, TRIM33, TIMM13, MED14, MRPL13, CCDC86, WDR18, CDK9, CXXC1, ALG14, SART3, SYMPK, SF3B5, RPL7A,
EIF3E, TTC27, RIOK1, PGD, SLC1A5, RPN2, SEC63, KTI12, COPB1, BLTP2, ACTL6A, HUS1, NEDD1, CDCA8, HMGCS1, DHPS, DGCR8, GNB1L, ACTR1A, U2AF2, SEPTIN5, RIOK2, UFL1, PABIR1, TRA2A,
CDC42, VPS35, CDK12, NOP58, ANKRD17, SLC7A5, CCNF, HARS2, STXBP3, SERPIND1, CYP51A1, SINHCAF, KLF5, THOC7, MIPEP, RFC3, AHCY, LARS1, IGBP1, NMT1, VPS4B, SQSTM1, CNOT9, ESPL1, SDF2L1,
ARID3A, UBL5, RNF8, MRPS23, CIAO1, ABCE1, PFN1, SEC61A1, TRAPPC2L, BCS1L, VKORC1L1, CCNC, DSCC1, RPS19, KIF18A, CLASRP, URB1, PITPNB, RPL30, NKTR, PTCD3, MASTL, FEN1, MRPL40, COX10,
RPA3, NOC4L, ANAPC5, NDUFS3, RNF113A, HEMK2, DNAAF5, DBR1, SKA3, RAD9A, RGL4, LTO1, RPE, UBA1, THOC5, LARS2, PSMD14, LCMT1, NDUFB7, CHERP, SF3A2, HUWE1, RPF1, PCF11, ERCC2,
TFB2M, NDUFAF1, PSMA3, DSN1, NAA38, CENPI, DPM1, ANAPC4, TRAPPC11, DNM1L, LSM7, ARPC4, POLR2I, ZP3, TFAP4, SRP68, PCNA, CDC27, CMPK1, UTP15, MRPL38, VPS29, BAP1, NDUFAF8, BUD31,
MRPL54, NARS1, GOSR2, ATIC, DCTN2, PAGR1, FAF2, STT3A, SPDL1, NDC1, VMA21, RPTOR, H1-2, SLC25A1, GRK3, CDT1, KAT8, STIP1, P2RX6, KIN, GEMIN8, MOGS, UGP2, POLR3K, LSM6,
DDX6, EIF2S1, GFI1, BPTF, RAD51D, PSMC6, TAF7, RPN1, SARS2, NVL, YY1, PSMD13, HSP90AB1, DONSON, MRPL33, ARCN1, DDX11, CDC26, HSPA14, PARVB, CTC1, WDR5, GUK1, VPS25, DYNC1I2,
ATP6AP2, TIMM50, SNU13, MTREX, PSMB1, METTL1, RPA2, ZBTB11, MARS1, CDK2, COA7, UBTF, YKT6, TADA2B, IQGAP3, BRD4, SPECC1L, PAFAH1B1, TTC4, TFRC, NME6, PRMT1, ATP5F1D, GP1BB, LHFPL7,
MZT2B, FERMT2, ARL2, SSH2, HYPK, EIF4G1, MARS2, ELL, EXOSC3, GTPBP8, EIF5B, PSMC1, RCL1, MRM2, CENPN, HASPIN, MIS18BP1, DCLRE1B, TUT1, HIGD2A, KIF2C, ZNF365, TANGO6, RFC5, DHDDS,
DDX21, NUTF2, MPHOSPH10, YTHDC1, MPHOSPH8, HNF4A, UBE2I, SMARCA5, SQLE, URB2, CHCHD4, UQCRH, BRK1, PHAX, POLE3, NAA35, TRMT112, B3GNT2, TUBE1, PSMD1, PDRG1, CDX2, BRF2, MICOS13, ZDHHC8,
LYRM4, PITRM1, DDX59, SDAD1, SUPT5H, EEF2, PGK1, MAU2, ARF1, UBAP1, TMEM70, UBR5, TRPM7, ORC6, IPO7, ZRANB1, INCENP, PPIL2, NUP93, CPSF2, PI4KB, UPK3BL1, CDC37, TEX10, HYOU1,
RPS15A, RPS14, OGT, CERS6, TRMT6, NOL12, RABGGTA, PPP1CB, GATAD2A, NSD1, TXNL4B, RTKN2, SOD1, RNASEH2A, RBBP4, MTOR, MOB4, TRAPPC8, SUPT4H1, NFS1, DCTN5, NAA25, GRB2, HTATSF1, NDUFC1,
MRPS18C, ZNF407, MRPS31, MVK, RNGTT, RPL31, MFAP1, ERH, FARSB, ARGLU1, UTP3, TAF5L, HAUS6, DNAAF10, KRR1, COG8, SNAPC2, SCD, KARS1, GTF3C5, NCKAP1, ATP6V1D, MEAF6, UBE2Z, NUP155,
INO80D, EMC7, ATP5F1C, EXOC8, CHP1, OGDH, NUP98, EED, ATP6V1B2, ARIH2OS, MED21, SNRPB, TXN2, TPX2, INTS6, LSM5, TAF13, SUZ12, PFDN5, GPR61, DARS1, SLC7A4, GCSH, POLR1H, DCAF15,
FAU, NDUFS2, RAD21, HAUS4, IPO5, KAT5, RBFA, DPM2, ROMO1, GTF3C1, MTFMT, ERAL1, ZNF236, MAD2L1, CFL1, CRKL, NDUFS1, RPL10, NPAT, TRIM37, GPI, PDSS2, CFAP298, EIF1AX, PDCD2,
AASDHPPT, CRLF3, RPP14, DNAJC11, MZT1, GTF2B, NOP53, PIWIL3, C1QBP, IARS1, ALG13, CPSF1, NSMCE2, CEP85, COASY, TTI2, TCP1, PRPF40A, ATG9A, MRPL24, RPL35, MALSU1, MRPL10, RPL13, SPOP,
SLU7, UPF2, NAMPT, ATP6V1A, RBBP7, BAK1, ZFC3H1, ATP8B1, PAIP1, SRM, SKI, RBM17, NDC80, BTAF1, LIMS1, EXOSC2, FAM230A, TMED2, DHX30, MSMB, DDX39B, BIRC2, MBD3, YBEY, FARSA,
TRAF2, MRPS12, POLA2, MRPL39, WAPL, TSEN34, NFKBIB, SLC33A1, PLK4, COQ6, SMNDC1, MGAT1, GRWD1, SEPHS1, FMC1-LUC7L2, EXOSC9, MRPL28, UTP11, CINP, PSMD8, ECD, FAM106A, MAK16, ABHD11, DR1,
MED20, RCC2, UROD, UBA52, CCNE2, TMX2, WDR12, TRAPPC4, ACHE, RRP12, TBP, DMAP1, IDI1, NUS1, NR2C2AP, UBE3D, BRDT, SMC4, SNF8, IGLL1, SFSWAP, PKM, TNPO3, INTS2, BANP,
CAND1, DNTTIP2, PUF60, SYPL2, HEATR1, YEATS4, SLC26A5, RUVBL2, GEMIN2, GGT5, INTS8, JAK1, NCF1, COPS3, MCM6, CHCHD1, TEKT4, PEG10, HAUS8, RPL18A, AURKB, GPBP1, CTU2, SF3B2, MROH2A,
POLR2E, MRPS28, RAD51C, ZBTB45, TRRAP, TOP2A, ZZZ3, USPL1, DTL, MED30, WFDC8, NELFCD, SMG1, SCO1, ATP6V1F, IFRD1, EIF3K, PPP2CA, TTI1, EHMT2, WEE1, MTHFD1, COPRS, LSM10, PSMA7,
TAF12, PFDN2, INO80, ZNHIT3, MPDU1, CSTF3, TRAPPC3, FCF1, NCOA6, TSLIG1, LMO4, ANAPC13, USP34, NHLRC2, SHQ1, TAF11, NUP214, TEDC2, MRPL14, RPS16, GLUL, RRS1, SUDS3, BORA, NDUFA1,
EXOC1, RPF2, CDC5L, NAA50, GCLM, GSPT1, CCDC144A, NARS2, DNM2, BAG6, MCAT, TOMM70, ITGB5, NKAPD1, EPC2, IPO4, TOMM40, STX4, MCM5, ILF2, TFIP11, NDUFA6, G3BP2, COA6, EIF1,
CWC25, WRAP73, HDAC8, INTS13, CDC73, RBM22, DDX24, XPO5, CRYBA4, ZNF622, TMEM258, NSUN4, METTL17, CCNT2, YPEL1, RPL37A, AFG2B, SAP30BP, ZNF70, KIF23, DDX41, POLD2, THOC6, FBXW11, UVRAG,
AHCTF1, SPACDR, EXOC7, SNRPF, ABT1, TIMM44, CFDP1, ERCC6L, ATP6V0A1, MCRS1, EIF2B2, NAPG, OXSM, ALG11, CCT7, NEDD8, RPL34, NDUFB8, PSPC1, POLR3E, UBE2C, PRKRIP1, CASC3, GPS1, SRCAP,
SHOC2, TPR, WRAP53, POLR1D, TRNT1, HAUS5, MAD2L2, TMEM69, QRICH1, RAD1, SPC25, TAF1A, CLDN15, SMG5, NCAPG, MRPL37, SASS6, DOHH, SEPSECS, PGS1, RAB1B, AATF, PTK2, FARS2, UTP23,
CHEK1, AHCYL1, SNRPD1, MRPL44, BCL2L1, NDUFA11, DDX54, SGF29, EMC9, CSNK1A1, FLAD1, TBCC, PAF1, CEBPB, ZBTB2, CARD9, ELP1, ZNF143, BYSL, NUFIP2, GCN1, C3orf38, CABIN1, COQ2, PTAR1,
KHSRP, NCAPH, DPH3, NBR1, PRELID3B, PPA1, BANF1, RPL13A, SNRPE, PDCL, POLE, RRN3, TOR1B, BRMS1, PROCA1, WDR46, UXS1, KANSL1, ATMIN, NDE1, NDUFAB1, NDUFAF4, DPH5, KIF20A, RACGAP1,
NKAP, TOP3A, GEMIN5, ZNHIT2, MBTD1, TADA2A, PPIL4, RBM14, UFSP1, SSR2, DDX49, USP10, MRPL12, RAB36, NF2, PPP2R2A, ZNF777, WDR7, ARPC1A, AARS1, TDG, KIF14, RINT1, VPS54, EXOC3,
RSBN1L, CEP250, PISD, IDH3A, ANLN, EIF6, CREB5, CENPK, EIF4H, HENMT1, AFG2A, PPCDC, COPB2, NRDE2, GTF2F2, XPOT, MEX3A, MRPS30, NCOR1, HNRNPL, RAB10, EIF4E2, CTR9, RNF25, TTC1,
RAC1, NOL7, ADORA3, MTARC2, NAA30, YJU2, SAMD4B, WDR75, WFDC12, ARMC7, ALG5, PPP1R35, SCAF4, KLF16, MRPL35, MED7, TSSK6, UMPS, ANKRD52, MCL1, RBM47, AKIRIN2, ANAPC11, RNASEH1, ATP5PB,
GFM2, NFYC, POLR2F, OTOP1, MCTS1, ELAPOR1, TARS2, MORF4L2, PELO, MTPAP, STIL, TRMT5, PSMC2, BZW1, TOE1, B3GNT5, MBLAC1, STMN3, CATSPER1, PRAME, EIF2S3, MIS18A, IST1, NSMCE3, NCBP2,
EFTUD2, RBM39, XRCC6, ATR, NUF2, SNRPD3, MFN2, CR2, UPB1, TUBD1, PFDN6, GEMIN7, FCGR2A, MVD, PABPC4, RPP40, PNPT1, NELFA, DOCK7, ADORA2A, RNPC3, PRODH, TAF6L, TBC1D2B, MAD2L1BP,
PPP6R3, HAUS3, TRIM28, ZNF280A, BRF1, PPP2R1A, RBM48, MCM4, CHTF8, LRP5L, NAA15, MCM3AP, GJC3, UXT, VPS72, USP33, DDTL, TM9SF4, SNAPC4, LTV1, DMAC2, DERL1, ELOF1, PIGS, PKN2,
EZH2, SLC44A3, ZFAND6, SUGP1, UBAP2L, NUDCD2, SETD1A, ACTR10, TAF10, SKIC8, NADK, NOLC1, TRA2B, TIMM29, TUBB4B, RRP7A, PWP2, TUBGCP2, EIF5, SEC62, REEP2, UBR2, POLR1E, SRP9, GDI2,
BID, MBTPS1, POLR2B, NSF, STK3, TUBGCP3, EEF1G, FEV, DNAJC8, RNF216, CENPC, GATC, TMX1, EIF2B3, ATXN7L3, RFT1, DHX8, HTR3A, UGCG, PRPF3, OTUD5, CYB5R4, BRAF, DMAC1, KIAA0087,
PRPF4, AIFM3, GAK, TAF1C, NDUFS5, PNRC2, NAT10, MRPL2, GNL2, COMT, DPY30, ASH2L, APOLD1, FIS1, GSK3B, MPRIP, HEATR6, TOMM22, IWS1, RNF20, CTNNBL1, NDUFAF6, RAVER2, TLE3, UFSP2,
RPL19, CRYBA1, VAC14, GLMN, RNF40, AZGP1, DPAGT1, PDCD6IP, XAB2, ATP5ME, TEAD4, ANAPC2, TGFBRAP1, XRN2, CHD8, TAX1BP1, IER3IP1, TBCD, AEBP2, CENPW, SPTLC1, AGFG2, MED17, CRYBB3, EPRS1,
BHLHA15, POLA1, ASPM, DHFR, SGTA, UFC1, THG1L, CDC23, ATP6V0C, SLC32A1, PYROXD1, NDUFS8, DHX16, GNL3L, UROS, TACC3, COA5, GFPT1, PHPT1, CHD2, ZNF830, MTARC1, YAP1, NAF1, ISG20L2,
SSR3, PA2G4, RWDD3, HEY1, KIAA1671, PIP4K2C, DDX20, U2AF1, MRPL51, TEAD3, ORC1, FBXL3, DYNLT1, CENPT, TTC5, GMPS, GTF3C3, CHD1, FKRP, DDX10, SIN3A, POLR1F, LAPTM4B, KDM6A, DYNLRB1,
RPL4, IGF2, NUBPL, MORN3, KCNA2, CUL2, RRM2, DDX52, MCM2, MED6, ISCU, CDK4, SMC5, XRCC2, GNG3, MPI, SHBG, AAGAB, C22orf39, ISCA1, GUSB, UBE2S, LRRC75B, PRR12, NOL10,
RB1CC1, ARFRP1, NDUFB2, AP2M1, ODR4, PMPCB, ZNF285, NFU1, EIPR1, RPRD1B, MED18, PAN2, NDUFB9, SPCS2, CDC40, NUBP1, ARF3, FOSL1, DDX56, APRT, SSH3, PRMT7, PDAP1, MAPK14, NASP,
LIPT1, NUP153, DCAF7, SRRD, PGM3, CRYBB2, IQGAP1, VPREB1, CHMP2A, MTG2, UBA2, DCAF13, UBR4, RAB2A, SPC24, C11orf48, SMARCB1, HDLBP, TMEM230, PWWP2A, ZNF217, ALG12, DCTN6, SNUPN, NHERF1,
LSM11, TMEM161A, ACACA, PDE4DIP, ATP6V1C1, CHST8, MED12, OSBP, GNPNAT1, TMEM165, PIGM, KCMF1, RFK, RBX1, DNMT1, LEO1, SP2, SRSF11, UBE2A, BCR, PDS5A, NSMCE1, DECR1, CFAP20, ALG9,
COX4I1, PIK3C3, GPKOW, ADAP1, SRBD1, TRMT61A, PALB2, KLC1, EML3, PABPN1, TXNIP, TOPBP1, FKBP6, ZNF638, METTL16, ARL4D, USE1, HOXA13, NUP88, SPINT2, RAF1, MRPL48, SLC4A4, MMP16, EIF4A1,
PTBP1, TRAPPC14, CHMP1A, MTHFD2, SAP130, IER2, TCOF1, NCAN, NIP7, THOC1, GTF2A1, MRPL23, PLXDC1, HPS4, PSMB3, ABCC6, CNPY4, DCTN3, GADD45GIP1, CENPM, SEZ6L, MAP4K1, MRPL22, SEC13, EXT1,
RPS25, RPS4X, CELF5, SUGT1, RAP2B, KEAP1, DMPK, SETD1B, AP2B1, ATP6AP1, TAF2, ARPC2, ARMC5, CNOT2, TONSL, TTC7A, XKR7, PRKAR2A, ORC5, FAAH, G6PC2, OSR2, NANS, TMIGD1, SRP54,
WDR20, ZRSR2, PLPPR3, PRPF39, PSMD7, ACY3, CCNT1, CHMP6, RAB34, MRPS10, TMEM161B, NCAPD2, PSMC3IP, GNAS, TFPT, FBRS, NCOA4, TMEM167A, SYNCRIP, FDX2, B3GAT3, RTN3, NEK8, TRIP6, SORT1,
KIF11, BRPF1, ZBTB17, NAPA, IPPK, WDR48, RAB5IF, GLRX3, USP15, RNASEH2C, CD8B, ICMT, ATP6V1H, TMEM242, COG7, MAT2A, OST4, ERCC3, ZNF479, SMAD4, GRSF1, GCLC, OTUB1, TRIM71, RMP64,
TTL, VPS36, TAPT1, PPCS, CCNK, BRI3, PIAS2, EXOC5, SMARCE1, MRPS6, SLC6A4, NELFB, RPL27, PPP1R15B, ZMAT5, ACTR1B, GBE1, SEMA3E, CNGA3, GJC1, NPEPPS, WARS1, NR0B2, CENPA, NSFL1C,
SYF2, CRIP3, RAD17, CCAR1, COQ3, TRIM43, RABGEF1, MRPL1, DMTF1, NUP58, HARS1, TRIM64B, BLM, MICAL3, INO80B, CDCA3, GFER, FHL2, CAMLG, TRAF3, RPUSD4, URM1, NOP56, MRPS2, ACADM,
SLC38A7, TSR2, SLC35A2, KLF10, TMEM97, ACTL7A, DYNC1H1, PSMD2, PNKP, RPA1, PPP1R10, CCDC88B, SDHA, MAPT, VDAC2, OIP5, AKAP3, EPOP, ALG3, UBQLN4, H1-4, ZDHHC18, CACNG2, SKP1, HNRNPD,
DNAJC17, NFYB, RNH1, GHDC, EARS2, ALKBH5, PPP1CA, NDUFAF2, HRAS, PPIA, PEX12, IL17RA, CCDC124, ALG8, GSS, ABHD14B, CNBD1, UGGT1, SP4, LSG1, ZNF580, PCM1, ITGB1, LZTR1, UPK3B,
BBC3, RPS3A, CPNE6, NCOR2, VMA22, PPP6R1, EEF1E1, CNN3, ELF2, INTS3, GNS, DNAJC13, BRD9, MORC2, MMS19, LNX1, SPACA3, PTGDR2, ELP3, GET4, CENPH, SH3GLB1, BIN1, CCDC17, SHLD2,
PLOD1, ATXN7, SNX21, ZNF595, MOGAT3, GSDMB, CAPN1, TCAP, CARM1, STK25, IPO11, ELMOD2, MRPL21, EIF1AD, MMGT1, PRELID1, NSRP1, SRP72, RNF4, CPSF7, CYTH3, DEXI, JMJD1C, NOSIP, ICE2,
ILF3, RARS1, POMP, NDUFAF5, SAMHD1, TAF8, MRPL4, GANAB, PRCC, SCGB2A2, FDFT1, TNS3, SLC35D1, MUC1, CCDC116, VMA12, COMMD5, SLC17A7, NOP2, SSR1, CEP41, KIF22, TUFM, HSPA8, GAB2,
KDM1A, MRPL50, EIF2S2, RPS8, BUB1B, GATB, CAPRIN1, RPE65, GPS2, DUS3L, NDUFB4, HIGD2B, INTS14, BRCA2, LRPPRC, PIGH, ORMDL2, FOXH1, BTBD8, ZDHHC12, GTF3C6, KIFBP, PRORP, NACA, ALDH3A1,
CPAMD8, SLC25A19, MRM1, UBE2L3, LRP12, RAPGEFL1, SLC22A31, MEN1, F3, NBPF6, DIP2B, DAGLB, KCNC4, GPBP1L1, EMC1, ARHGEF17, TBL3, ISCA2, DNAJC14, TMEM243, DDX47, PKMYT1, ATP6V0D1, SAFB, LYRM2,
C1orf216, PRKCZ, ARL6IP6, H2AC20, THAP12, UTP18, INTS5, PDLIM7, GTF2E2, PHF5A, LRRC37B, TUBG1, XRCC3, SCO2, AOC3, NOM1, PSMG4, SLC25A28, NUDCD3, TAF3, CSTF1, IGF1R, MRRF, LAMTOR4, CREG1,
SPINDOC, CWC22, HSF1, LRRC8B, RPL32, SDHD, CDAN1, METTL14, CNPY2, GAL3ST4, RPLP1, PMF1, DPH1, MANF, DARS2, VPS13D, TP53INP2, ANO1, SEPHS2, FAM117B, ATP1B3, N4BP1, GBP5, ZC3H13

Screen: Cell-essential genes in UM-UC-4
A genome-wide CRISPR knockout screen was performed to identify context-essential genes within a cell line and core essential genes across five cell lines.
Cells: UM-UC-4 (Bladder Carcinoma)
Setup: Timecourse, 15 Doublings
Phenotype: cell proliferation
